Organism: Homo sapiens
Source: Harmonizome dataset CMAP Signatures of Differentially Expressed Genes for Small Molecules
Set type: small molecule perturbation
Association: gene-small molecule associations by differential expression of gene following small molecule perturbation
Measurement: gene expression by microarray

Increased expression (100):
- ABCB4 (ATP binding cassette subfamily B member 4)
- ABCD4 (ATP binding cassette subfamily D member 4)
- ADARB1 (adenosine deaminase RNA specific B1)
- ALDH5A1 (aldehyde dehydrogenase 5 family member A1)
- AQP1 (aquaporin 1 (Colton blood group))
- ARHGAP26 (Rho GTPase activating protein 26)
- ATN1 (atrophin 1)
- B3GALT4 (beta-1,3-galactosyltransferase 4)
- BANK1 (B cell scaffold protein with ankyrin repeats 1)
- BDNF (brain derived neurotrophic factor)
- BET1L (Bet1 golgi vesicular membrane trafficking protein like)
- BMPR2 (bone morphogenetic protein receptor type 2)
- C1QL1 (complement C1q like 1)
- CA11 (carbonic anhydrase 11 (inactive))
- CACNG1 (calcium voltage-gated channel auxiliary subunit gamma 1)
- CASP10 (caspase 10)
- CD1A (CD1a molecule)
- CEMIP2 (cell migration inducing hyaluronidase 2)
- CHRNA4 (cholinergic receptor nicotinic alpha 4 subunit)
- CNOT3 (CCR4-NOT transcription complex subunit 3)
- CSGALNACT1 (chondroitin sulfate N-acetylgalactosaminyltransferase 1)
- CYP2C9 (cytochrome P450 family 2 subfamily C member 9)
- DNAJA4 (DnaJ heat shock protein family (Hsp40) member A4)
- E2F2 (E2F transcription factor 2)
- EPHB2 (EPH receptor B2)
- ERICH1 (glutamate rich 1)
- ESM1 (endothelial cell specific molecule 1)
- ESR1 (estrogen receptor 1)
- FAM120C (family with sequence similarity 120 member C)
- FBXO2 (F-box protein 2)
- FGF1 (fibroblast growth factor 1)
- FMO6P (flavin containing dimethylaniline monoxygenase 6, pseudogene)
- FRMD1 (FERM domain containing 1)
- FUBP1 (far upstream element binding protein 1)
- GAREM1 (GRB2 associated regulator of MAPK1 subtype 1)
- GAS1 (growth arrest specific 1)
- GATM (glycine amidinotransferase)
- GDF5 (growth differentiation factor 5)
- GIPR (gastric inhibitory polypeptide receptor)
- GRIP2 (glutamate receptor interacting protein 2)
- GSN-AS1 (GSN antisense RNA 1)
- GSTM5 (glutathione S-transferase mu 5)
- GYPB (glycophorin B (MNS blood group))
- HPGD (15-hydroxyprostaglandin dehydrogenase)
- IL11 (interleukin 11)
- IL17RB (interleukin 17 receptor B)
- KCNB1 (potassium voltage-gated channel subfamily B member 1)
- KCNK12 (potassium two pore domain channel subfamily K member 12)
- KIF25-AS1 (KIF25 antisense RNA 1)
- KLF12 (KLF transcription factor 12)
- KLK7 (kallikrein related peptidase 7)
- KSR1 (kinase suppressor of ras 1)
- LAMA2 (laminin subunit alpha 2)
- LHX2 (LIM homeobox 2)
- LILRA6 (leukocyte immunoglobulin like receptor A6)
- LSM14B (LSM family member 14B)
- LTBP4 (latent transforming growth factor beta binding protein 4)
- MED25 (mediator complex subunit 25)
- MLH3 (mutL homolog 3)
- MOB3B (MOB kinase activator 3B)
- MTCP1 (mature T cell proliferation 1)
- NIPAL2 (NIPA like domain containing 2)
- NPTXR (neuronal pentraxin receptor)
- NR4A3 (nuclear receptor subfamily 4 group A member 3)
- NRCAM (neuronal cell adhesion molecule)
- NUDT18 (nudix hydrolase 18)
- OLFML2B (olfactomedin like 2B)
- OTUB1 (OTU deubiquitinase, ubiquitin aldehyde binding 1)
- PARP11 (poly(ADP-ribose) polymerase family member 11)
- PDE4DIP (phosphodiesterase 4D interacting protein)
- PEX3 (peroxisomal biogenesis factor 3)
- PGGHG (protein-glucosylgalactosylhydroxylysine glucosidase)
- PKIG (cAMP-dependent protein kinase inhibitor gamma)
- PLCE1 (phospholipase C epsilon 1)
- PTGDS (prostaglandin D2 synthase)
- RAB40AL (RAB40A like)
- REC8 (REC8 meiotic cohesin complex component)
- RYR2 (ryanodine receptor 2)
- SCAND2P (SCAN domain containing 2 pseudogene)
- SGCB (sarcoglycan beta)
- SIDT2 (SID1 transmembrane family member 2)
- SKP2 (S-phase kinase associated protein 2)
- SLC12A4 (solute carrier family 12 member 4)
- SLC5A1 (solute carrier family 5 member 1)
- SLC67A1-AS (SLC67A1 antisense RNA)
- SLC6A13 (solute carrier family 6 member 13)
- SLITRK3 (SLIT and NTRK like family member 3)
- SMARCA4 (SWI/SNF related BAF chromatin remodeling complex subunit ATPase 4)
- SNCG (synuclein gamma)
- SRC (SRC proto-oncogene, non-receptor tyrosine kinase)
- ST3GAL4 (ST3 beta-galactoside alpha-2,3-sialyltransferase 4)
- ST7L (suppression of tumorigenicity 7 like)
- STAP1 (signal transducing adaptor family member 1)
- THAP9 (THAP domain containing 9)
- TIMELESS (timeless circadian regulator)
- TK2 (thymidine kinase 2)
- TYRP1 (tyrosinase related protein 1)
- VSIG10 (V-set and immunoglobulin domain containing 10)
- ZFYVE9 (zinc finger FYVE-type containing 9)
- ZMIZ2 (zinc finger MIZ-type containing 2)

Decreased expression (96):
ACKR5, AMDHD2, AOAH, APOBEC1, APOBEC3B, ATOSB, BTF3P11, C1orf35, CATSPERZ, CBR3, CD82, CDON, CEP170B, CLIP2, CPEB3, CRMP1, CYB5R2, DENND5B, DGCR11, DTX2, ENO3, ERN2, FGFBP1, FOSB, FRS3,
GABRB2, GADD45G, GSPT2, GSTA4, H3C2, HLA-DMB, HSPB8, HTR1B, IFIT2, IFNA14, IGLV1-44, IL12RB1, INF2, INO80D, IRF2BP1, ITIH2, KCNS1, KIAA0513, LIME1, LOC730101, LOXL3, LZTS3, MAP6D1, MBOAT2, MRNIP,
MTMR12, NKX3-2, NOD2, NSUN3, NSUN6, OLAH, OPRPN, OR1G1, P2RY11, PCDHGB5, PGBD5, PHC1, PIAS3, PIGQ, PIM2, PLA2G1B, PLA2G3, PLD3, PLP1, PPM1E, PPM1H, PRF1, PTPN13, PYCR3, RAB3D,
RASAL1, RBFOX1, RHBDF1, SALL2, SETD1A, SIGLEC15, SMR3A, SPACA9, THBS3, TNS2, TP53I3, TUBA3C, USP18, VN1R1, WDR91, WFDC2, XRCC3, ZBTB22, ZFP37, ZIC3, ZNF276

Gene list: ondansetron-6153
